Gene set: LJP006 HEPG2 24H-sirolimus-3.33
Species: Homo sapiens
Database: Enrichr library LINCS L1000 Chem Pert
Set type: genes differentially expressed after treatment with a drug or compound
Resource: https://clue.io/

Up-regulated or higher (26):
BASP1, SOX9, GREM1, ITGBL1, TIAM1, PRKCA, NTS, COL5A1, CCN2, KCNMA1, BHLHE41, MX1, ENO2, AQP3, ALCAM, TNC, QPCT, IFITM1, AXL, COL1A1, XIST, FAM13A, SERPINE1, IFI6, PLAU,
MAST2

Down-regulated or lower (29):
- PTX3 (pentraxin 3)
- SMAD1 (SMAD family member 1)
- CCL20 (C-C motif chemokine ligand 20)
- IQGAP2 (IQ motif containing GTPase activating protein 2)
- GPM6B (glycoprotein M6B)
- CDC20 (cell division cycle 20)
- CXCL3 (C-X-C motif chemokine ligand 3)
- GCH1 (GTP cyclohydrolase 1)
- FKBP1B (FKBP prolyl isomerase 1B)
- IARS2 (isoleucyl-tRNA synthetase 2, mitochondrial)
- NFATC3 (nuclear factor of activated T cells 3)
- ASS1 (argininosuccinate synthase 1)
- TMEM176B (transmembrane protein 176B)
- IL13RA2 (interleukin 13 receptor subunit alpha 2)
- AKR1C3 (aldo-keto reductase family 1 member C3)
- TMEM176A (transmembrane protein 176A)
- PROM1 (prominin 1)
- VCAM1 (vascular cell adhesion molecule 1)
- FTH1 (ferritin heavy chain 1)
- CXCL5 (C-X-C motif chemokine ligand 5)
- SLC6A8 (solute carrier family 6 member 8)
- ADGRL2 (adhesion G protein-coupled receptor L2)
- DDIT4 (DNA damage inducible transcript 4)
- CXCL2 (C-X-C motif chemokine ligand 2)
- MYLK (myosin light chain kinase)
- LTF (lactotransferrin)
- CA2 (carbonic anhydrase 2)
- MAP7 (microtubule associated protein 7)
- MAN1A1 (mannosidase alpha class 1A member 1)
